Organism: Homo sapiens
Source: Harmonizome dataset CMAP Signatures of Differentially Expressed Genes for Small Molecules
Set type: small molecule perturbation
Association: gene-small molecule associations by differential expression of gene following small molecule perturbation
Measurement: gene expression by microarray

Increased expression (100):
- A1CF (APOBEC1 complementation factor)
- AFDN (afadin, adherens junction formation factor)
- ALOXE3 (arachidonate epidermal lipoxygenase 3)
- ANTXR1 (ANTXR cell adhesion molecule 1)
- AP3B2 (adaptor related protein complex 3 subunit beta 2)
- ASIC1 (acid sensing ion channel subunit 1)
- ATP2B4 (ATPase plasma membrane Ca2+ transporting 4)
- BST2 (bone marrow stromal cell antigen 2)
- CAMK1D (calcium/calmodulin dependent protein kinase ID)
- CASP10 (caspase 10)
- CAVIN1 (caveolae associated protein 1)
- CD22 (CD22 molecule)
- CDK18 (cyclin dependent kinase 18)
- CDK19 (cyclin dependent kinase 19)
- CHL1 (cell adhesion molecule L1 like)
- CLCNKB (chloride voltage-gated channel Kb)
- COL1A1 (collagen type I alpha 1 chain)
- CPA4 (carboxypeptidase A4)
- CPN2 (carboxypeptidase N subunit 2)
- CPNE7 (copine 7)
- CYB5R2 (cytochrome b5 reductase 2)
- CYP7B1 (cytochrome P450 family 7 subfamily B member 1)
- DCBLD2 (discoidin, CUB and LCCL domain containing 2)
- DCX (doublecortin)
- DHRS12 (dehydrogenase/reductase 12)
- DTX2 (deltex E3 ubiquitin ligase 2)
- EFR3B (EFR3 homolog B)
- FBXO2 (F-box protein 2)
- FCMR (Fc mu receptor)
- FRMD1 (FERM domain containing 1)
- FUT2 (fucosyltransferase 2 (H blood group))
- GALNT12 (polypeptide N-acetylgalactosaminyltransferase 12)
- GIPR (gastric inhibitory polypeptide receptor)
- GK2 (glycerol kinase 2)
- GPR3 (G protein-coupled receptor 3)
- GREB1L (GREB1 like retinoic acid receptor coactivator)
- GRPR (gastrin releasing peptide receptor)
- HAPLN1 (hyaluronan and proteoglycan link protein 1)
- HFE (homeostatic iron regulator)
- HLA-DOA (major histocompatibility complex, class II, DO alpha)
- HMGN5 (high mobility group nucleosome binding domain 5)
- HPX (hemopexin)
- HYAL3 (hyaluronidase 3)
- ICA1 (islet cell autoantigen 1)
- ICOS (inducible T cell costimulator)
- IFI27 (interferon alpha inducible protein 27)
- IFI6 (interferon alpha inducible protein 6)
- IGHMBP2 (immunoglobulin mu DNA binding protein 2)
- IL11 (interleukin 11)
- ITGA4 (integrin subunit alpha 4)
- ITGA8 (integrin subunit alpha 8)
- KCNH2 (potassium voltage-gated channel subfamily H member 2)
- KCNMA1 (potassium calcium-activated channel subfamily M alpha 1)
- KIF25-AS1 (KIF25 antisense RNA 1)
- KLF12 (KLF transcription factor 12)
- KRAS (KRas proto-oncogene, GTPase)
- LAMB4 (laminin subunit beta 4)
- LMTK1 (lemur tail kinase 1)
- LOX (lysyl oxidase)
- MAN1A2 (mannosidase alpha class 1A member 2)
- MAPK8IP3 (mitogen-activated protein kinase 8 interacting protein 3)
- MYL4 (myosin light chain 4)
- NTF3 (neurotrophin 3)
- NTRK2 (neurotrophic receptor tyrosine kinase 2)
- PCDH12 (protocadherin 12)
- PCK1 (phosphoenolpyruvate carboxykinase 1)
- PDLIM4 (PDZ and LIM domain 4)
- PFKFB2 (6-phosphofructo-2-kinase/fructose-2,6-biphosphatase 2)
- PHF3 (PHD finger protein 3)
- PIK3IP1 (phosphoinositide-3-kinase interacting protein 1)
- PLCD1 (phospholipase C delta 1)
- PLLP (plasmolipin)
- PMS2P3 (PMS1 homolog 2, mismatch repair system component pseudogene 3)
- RAP1GAP (RAP1 GTPase activating protein)
- RASAL2 (RAS protein activator like 2)
- RBM48 (RNA binding motif protein 48)
- RHBG (Rh family B glycoprotein)
- RIN3 (Ras and Rab interactor 3)
- RNF126P1 (ring finger protein 126 pseudogene 1)
- RPL10L (ribosomal protein L10 like)
- RPS3A (ribosomal protein S3A)
- SENP7 (SUMO specific peptidase 7)
- SFRP4 (secreted frizzled related protein 4)
- SH3GL3 (SH3 domain containing GRB2 like 3, endophilin A3)
- SIT1 (signaling threshold regulating transmembrane adaptor 1)
- SLCO2A1 (solute carrier organic anion transporter family member 2A1)
- SMPD1 (sphingomyelin phosphodiesterase 1)
- SPARC (secreted protein acidic and cysteine rich)
- SPRY1 (sprouty RTK signaling antagonist 1)
- SULT4A1 (sulfotransferase family 4A member 1)
- TCEAL2 (transcription elongation factor A like 2)
- TESC (tescalcin)
- TMEM45A (transmembrane protein 45A)
- TNS1 (tensin 1)
- TP63 (tumor protein p63)
- TSC22D4 (TSC22 domain family member 4)
- TSPAN9 (tetraspanin 9)
- UBA6 (ubiquitin like modifier activating enzyme 6)
- ZEB1 (zinc finger E-box binding homeobox 1)
- ZFYVE9 (zinc finger FYVE-type containing 9)

Decreased expression (99):
- ACTL8 (actin like 8)
- ACYP2 (acylphosphatase 2)
- ADAP2 (ArfGAP with dual PH domains 2)
- ARHGEF17 (Rho guanine nucleotide exchange factor 17)
- ASAP1-IT1 (ASAP1 intronic transcript 1)
- ASPHD1 (aspartate beta-hydroxylase domain containing 1)
- AUTS2 (activator of transcription and developmental regulator AUTS2)
- CACNA1D (calcium voltage-gated channel subunit alpha1 D)
- CACNA1H (calcium voltage-gated channel subunit alpha1 H)
- CAPG (capping actin protein, gelsolin like)
- CCDC85C (coiled-coil domain containing 85C)
- CD82 (CD82 molecule)
- CD8A (CD8 subunit alpha)
- CHRM3 (cholinergic receptor muscarinic 3)
- CHRNB1 (cholinergic receptor nicotinic beta 1 subunit)
- CLEC7A (C-type lectin domain containing 7A)
- CSF1R (colony stimulating factor 1 receptor)
- CYP26A1 (cytochrome P450 family 26 subfamily A member 1)
- DEF6 (DEF6 guanine nucleotide exchange factor)
- DENND4A (DENN domain containing 4A)
- DNM3 (dynamin 3)
- DUSP2 (dual specificity phosphatase 2)
- DYM (dymeclin)
- EMSY (EMSY transcriptional repressor, BRCA2 interacting)
- EPHX2 (epoxide hydrolase 2)
- FADS2 (fatty acid desaturase 2)
- FAM120C (family with sequence similarity 120 member C)
- FFAR2 (free fatty acid receptor 2)
- FMOD (fibromodulin)
- GASK1B (golgi associated kinase 1B)
- GLRA1 (glycine receptor alpha 1)
- GMPR (guanosine monophosphate reductase)
- GPR19 (G protein-coupled receptor 19)
- GUCY1A2 (guanylate cyclase 1 soluble subunit alpha 2)
- H4C5 (H4 clustered histone 5)
- H4C6 (H4 clustered histone 6)
- HAMP (hepcidin antimicrobial peptide)
- HERC3 (HECT and RLD domain containing E3 ubiquitin protein ligase 3)
- HMOX1 (heme oxygenase 1)
- HOXC8 (homeobox C8)
- HYI (hydroxypyruvate isomerase (putative))
- IL22 (interleukin 22)
- ITGA3 (integrin subunit alpha 3)
- KCNF1 (potassium voltage-gated channel modifier subfamily F member 1)
- KCNMB1 (potassium calcium-activated channel subfamily M regulatory beta subunit 1)
- KDM7A (lysine demethylase 7A)
- LINC00597 (long independently transcribed non-coding RNA 597)
- MDM4 (MDM4 regulator of p53)
- METTL16 (methyltransferase 16, RNA N6-adenosine)
- MICAL1 (microtubule associated monooxygenase, calponin and LIM domain containing 1)
- MMRN2 (multimerin 2)
- MPP3 (MAGUK p55 scaffold protein 3)
- MRPS18C (mitochondrial ribosomal protein S18C)
- NDUFAF5 (NADH:ubiquinone oxidoreductase complex assembly factor 5)
- NKX3-2 (NK3 homeobox 2)
- NNAT (neuronatin)
- NOS1AP (nitric oxide synthase 1 adaptor protein)
- NPTX1 (neuronal pentraxin 1)
- OSMR (oncostatin M receptor)
- PARPBP (PARP1 binding protein)
- PCDHB13 (protocadherin beta 13)
- PER3 (period circadian regulator 3)
- PGR (progesterone receptor)
- PIP5K1A (phosphatidylinositol-4-phosphate 5-kinase type 1 alpha)
- PLA2G15 (phospholipase A2 group XV)
- PLA2G4C (phospholipase A2 group IVC)
- PLEKHB1 (pleckstrin homology domain containing B1)
- PLXNA3 (plexin A3)
- PNRC1 (proline rich nuclear receptor coactivator 1)
- PODXL2 (podocalyxin like 2)
- PPP2R3B (protein phosphatase 2 regulatory subunit B''beta)
- RAI2 (retinoic acid induced 2)
- RASSF8 (Ras association domain family member 8)
- RFTN1 (raftlin, lipid raft linker 1)
- RHOBTB2 (Rho related BTB domain containing 2)
- ROBO3 (roundabout guidance receptor 3)
- S100A2 (S100 calcium binding protein A2)
- SAYSD1 (SAYSVFN motif domain containing 1)
- SEC14L2 (SEC14 like lipid binding 2)
- SERGEF (secretion regulating guanine nucleotide exchange factor)
- SLC12A6 (solute carrier family 12 member 6)
- SLC1A7 (solute carrier family 1 member 7)
- SLC34A2 (solute carrier family 34 member 2)
- SMYD5 (SMYD family member 5)
- SSBP3 (single stranded DNA binding protein 3)
- STIM1 (stromal interaction molecule 1)
- STX1A (syntaxin 1A)
- SULT1B1 (sulfotransferase family 1B member 1)
- TAOK1 (TAO kinase 1)
- TFF2 (trefoil factor 2)
- TGFB1I1 (transforming growth factor beta 1 induced transcript 1)
- TMC5 (transmembrane channel like 5)
- TNFRSF11A (TNF receptor superfamily member 11a)
- TRIM36 (tripartite motif containing 36)
- TUBA3C (tubulin alpha 3c)
- ZFHX4 (zinc finger homeobox 4)
- ZNF253 (zinc finger protein 253)
- ZNF552 (zinc finger protein 552)
- ZNF573 (zinc finger protein 573)

Gene list: betonicine-4767
